Gene list: CPC006 A375 6H-inhibitor bec hydrochloride-80.0
Species: Homo sapiens
Database: Enrichr library LINCS L1000 Chem Pert
Set type: genes differentially expressed after treatment with a drug or compound
Resource: https://clue.io/

Up-regulated or higher (7):
- CAV2 (caveolin 2)
- CD4 (CD4 molecule)
- CDKN2D (cyclin dependent kinase inhibitor 2D)
- GRB10 (growth factor receptor bound protein 10)
- SHB (SH2 domain containing adaptor protein B)
- WASHC3 (WASH complex subunit 3)
- YIPF1 (Yip1 domain family member 1)

Down-regulated or lower (12):
HROB, ZNF783, ZNHIT6, FUBP1, NQO2, LSR, PUM2, ZNHIT3, ZNHIT2, RPN1, ZNF79, STAT5B
